SLC49A3
Homo sapiens, CM4AI KOLF21J CRISPRi Gene Perturbation Atlas, Harmonizome

Up-regulated genes (253):
AAGAB, SPMIP9, SPINK9, STING1, AQP6, PDYN, LRIT2, ZNF25, FMO1, B3GNT2, SYNGR4, TPD52L3, SNAI2, SLC52A1, ZMYND10, CNTFR, EPHB3, AKR7L, LCN15, POMK, PFN4, GMFG, OR52N2, ADAM20, GCM1,
MAMLD1, CARD6, ALKAL2, COMTD1, FIBIN, BAHCC1, HOGA1, OR11G2, RBIS, TPBGL, MLIP, PGA5, KCNJ9, WRAP53, PEAK3, ZNF98, ATP13A4, TNFSF9, DDC, KY, SOX30, MXRA5, WNT3, TEX48, LRRC73,
MXRA8, ITGA8, CD300A, GABRA4, EPCIP, ZNF285, MRGBP, PPP1R14C, POLR3B, PTH2, LMO1, TTC29, EVPL, TSPYL5, MYADML2, PGAM4, PIWIL1, ERAS, CITED1, PGBD2, FMO2, CNTNAP4, LOC114841035, SHISA8, RLN1,
CXCL16, NT5DC4, PSMD14, EDN3, NUDT18, TAFA3, HSPB1, CDH5, IL6ST, PLD4, ARMCX6, MGP, PTPN1, LY6G6D, SPATA3, SCG2, GPR61, IFT25, ZCCHC12, AMBP, EIF2A, LGSN, NR5A1, CCDC27, RGS2,
NT5E, TMEM176A, FABP9, PSORS1C1, CYGB, ANGPTL6, VWA3A, GPR162, ITPKA, OR2AG1, LORICRIN, GOLGA6L7, NOTCH4, LAX1, CHRD, FER1L6, KRT15, PRG2, EFCAB9, MUC5B, OR6F1, CPLX3, HDHD2, SERTM2, CCR6,
GATM, SPATS2L, RP1, ZGLP1, FOXP3, ROPN1B, BTNL8, OVOL1, OR9A2, PYGO1, AKR7A3, AMIGO1, RND2, PCNX4, CELA3B, POC1A, TEX38, WDR93, C11orf91, OR2A42, HRH4, DMBX1, EFNA1, DHRS2, POTEE,
VSIR, C8orf89, FSCN2, SLC11A1, ANXA8, SEMA6D, SP6, C1orf232, NUP98, EPO, PCSK1, MYZAP, ART1, RAD9B, SFTPB, BTNL2, SLC22A16, LEUTX, ADM5, TMEM39A, ALDH1A1, KCNK7, LELP1, STAB1, UBE2D3,
ZNF492, GOLGA8R, DPF3, C11orf16, KLRF2, C19orf85, ELAVL1, CLCF1, PLA2G4D, C5AR2, TLR6, CD9, RDH8, CAMP, SEMA3G, TRMT1, TMOD4, ARHGAP15, GFY, C1QTNF9, MMP19, LOC124902436, LTBP2, GLT1D1, ITGAL,
CNGB3, PKD2L1, OSGIN1, GYPB, PDE6C, PROX1, MRPS9, LCT, SUN3, CES4A, NME6, EMCN, OVOL3, SP5, PLLP, CRH, GDF6, DPCD, CISH, MYO7B, LDB3, FAM240C, TSHZ2, CAPN13, LRRC38,
C22orf15, SSTR1, XCL1, NUPR1, NAA11, MCHR2, MEIOSIN, SPTA1, TMEM86B, SPTBN5, DNAAF19, CBY2, GJB3, CCN3, TUBA3E, OR51I2, SLC22A6, GPRC5A, SLC51B, H3-5, SLC37A2, ALOXE3, ADH1A, ARID5A, MFAP1,
MMP25, TRAPPC6B, CDK16
